Organism: Homo sapiens
Source: Enrichr library LINCS L1000 Chem Pert
Set type: genes differentially expressed after treatment with a drug or compound
Resource: https://clue.io/

Up-regulated or higher (83):
ABCA4, ABCA5, ABI2, ABI3BP, ACAT2, ALG12, ALG8, ALMS1, AOX1, AP1S1, APMAP, APOE, AQP4, ARHGAP28, ART3, ATN1, ATP6V0A2, BCKDHB, BEX4, BLMH, C2CD2L, C2CD5, CA12, CACNA1D, CAMK2B,
CAPN10, CCND2, CD4, CDC14B, CDS2, CFH, CHRDL1, CLEC4A, CLTA, CNMD, CS, CSAD, CSK, CTDSP2, CTDSPL, CTSE, DECR2, EI24, FAM182B, FAM53C, FZD9, GNB5, GOLGA1, HUS1, IL13RA1,
ITGA7, KCNJ12, KCNK1, MAP2K2, MARS1, MEIS3P1, MT1G, MTMR7, NAXD, NBR1, NCAPD2, NCR3, NOTCH1, NPRL3, NUBP2, ODR4, P4HA2, P4HTM, PIGF, PLCE1, PPFIBP2, PPIA, PRDM5, PRKCQ, REEP4,
RHOV, SLC27A3, TCP11L1, TGFB2, TMEM230, TRIB1, UBR7, ZNF91

Down-regulated or lower (82):
- AASDHPPT (aminoadipate-semialdehyde dehydrogenase-phosphopantetheinyl transferase)
- ABCD3 (ATP binding cassette subfamily D member 3)
- ACSL5 (acyl-CoA synthetase long chain family member 5)
- ACTR2 (actin related protein 2)
- AIMP2 (aminoacyl tRNA synthetase complex interacting multifunctional protein 2)
- ALDH18A1 (aldehyde dehydrogenase 18 family member A1)
- AMIGO2 (adhesion molecule with Ig like domain 2)
- ANKRD12 (ankyrin repeat domain 12)
- ARHGAP15 (Rho GTPase activating protein 15)
- ARHGAP25 (Rho GTPase activating protein 25)
- ARID5B (AT-rich interaction domain 5B)
- ARL3 (ARF like GTPase 3)
- ATP6V1D (ATPase H+ transporting V1 subunit D)
- AURKA (aurora kinase A)
- B3GALT1 (beta-1,3-galactosyltransferase 1)
- BAHCC1 (BAH domain and coiled-coil containing 1)
- BCR (BCR activator of RhoGEF and GTPase)
- BMAL1 (basic helix-loop-helix ARNT like 1)
- BTBD3 (BTB domain containing 3)
- CACNB1 (calcium voltage-gated channel auxiliary subunit beta 1)
- CACNG4 (calcium voltage-gated channel auxiliary subunit gamma 4)
- CACNG5 (calcium voltage-gated channel auxiliary subunit gamma 5)
- CALM1 (calmodulin 1)
- CAPN10 (calpain 10)
- CCDC81 (coiled-coil domain containing 81)
- CCL5 (C-C motif chemokine ligand 5)
- CD209 (CD209 molecule)
- CD8B (CD8 subunit beta)
- CDKN1C (cyclin dependent kinase inhibitor 1C)
- CHD8 (chromodomain helicase DNA binding protein 8)
- CISD1 (CDGSH iron sulfur domain 1)
- COX7A2 (cytochrome c oxidase subunit 7A2)
- CSN2 (casein beta)
- DENR (density regulated re-initiation and release factor)
- DIDO1 (death inducer-obliterator 1)
- DKK3 (dickkopf Wnt signaling pathway inhibitor 3)
- DUSP7 (dual specificity phosphatase 7)
- EFHD1 (EF-hand domain family member D1)
- EHMT1 (euchromatic histone lysine methyltransferase 1)
- EPHB1 (EPH receptor B1)
- FPGS (folylpolyglutamate synthase)
- GAPDH (glyceraldehyde-3-phosphate dehydrogenase)
- GATA3 (GATA binding protein 3)
- GCAT (glycine C-acetyltransferase)
- HFE (homeostatic iron regulator)
- IDS (iduronate 2-sulfatase)
- IFNA2 (interferon alpha 2)
- IL1R1 (interleukin 1 receptor type 1)
- INPP4A (inositol polyphosphate-4-phosphatase type I A)
- IPO9 (importin 9)
- IRF5 (interferon regulatory factor 5)
- ITGB3BP (integrin subunit beta 3 binding protein)
- JAG1 (jagged canonical Notch ligand 1)
- JAKMIP2 (janus kinase and microtubule interacting protein 2)
- JMJD6 (jumonji domain containing 6, arginine demethylase and lysine hydroxylase)
- KCNK15 (potassium two pore domain channel subfamily K member 15)
- KNG1 (kininogen 1)
- MCTP1 (multiple C2 and transmembrane domain containing 1)
- MST1R (macrophage stimulating 1 receptor)
- MTCL1 (microtubule crosslinking factor 1)
- NRAS (NRAS proto-oncogene, GTPase)
- OPLAH (5-oxoprolinase, ATP-hydrolysing)
- PCLAF (PCNA clamp associated factor)
- PHKB (phosphorylase kinase regulatory subunit beta)
- PLXNA1 (plexin A1)
- PRR15L (proline rich 15 like)
- PTPRK (protein tyrosine phosphatase receptor type K)
- RFPL2 (ret finger protein like 2)
- RPA3 (replication protein A3)
- RPL18 (ribosomal protein L18)
- SH3BP5 (SH3 domain binding protein 5)
- SIKE1 (suppressor of IKBKE 1)
- SLC22A1 (solute carrier family 22 member 1)
- SLC3A2 (solute carrier family 3 member 2)
- SMYD3 (SET and MYND domain containing 3)
- SSTR3 (somatostatin receptor 3)
- SYK (spleen associated tyrosine kinase)
- TCERG1 (transcription elongation regulator 1)
- TOP2A (DNA topoisomerase II alpha)
- TSKU (tsukushi, small leucine rich proteoglycan)
- XBP1 (X-box binding protein 1)
- ZNF148 (zinc finger protein 148)

Gene list: CPC014 A549 6H-BRD-K83972459-10.0
